Organism: Mus musculus
Source: Enrichr library RNAseq Automatic GEO Signatures Mouse
Set type: genes differentially expressed between conditions of a GEO RNA-seq study

Up-regulated or higher (250):
Csf1, Spdl1, Pros1, C1qb, Arhgap19, Hbegf, Tbc1d24, Cyp3a44, AI846148, Dsg1b, P2ry13, Klrk1, Fuca1, Tmem268, Itgb5, Pola1, Il15, Slc1a5, Cobl, Lratd2, Arap2, Krt79, Ehhadh, Lbp, Sulf2, Icam1,
Cxcl9, Slc12a4, Rarb, Psd4, Resf1, Nlrp3, Tnfrsf11a, Sgms2, Kcna2, Slc13a3, Mmd2, Lilra5, Inf2, Adamts6, Eda2r, Cdk5rap2, Cyp2b13, Wfdc2, Gbp2, Itih1, H3c10, Ptbp1, Abcc12, Tifa, Nrp2,
Lifr, Atp2b2, Mcoln2, Uroc1, Nt5e, Prkca, Slc35h1, Nfkb2, Ppp1r14a, Hpcal1, Pla2g4a, Pcsk6, Aldh3b3, Elmo1, Rgs12, Uhrf1, Gm17971, Niban2, Il7, Lacc1, Sgk3, Lpar1, Ifi44, Slc22a26, Akt1,
Actg1, Adss1, Cyp3a41b, Ccnd1, Cds1, Cenpm, Gbp7, Dct, Hmox1, Adgre1, Abcb1a, H4c12, Mpeg1, Ppt1, Bmper, Acnat2, BC029214, Slc22a29, Cyp2a4, Tmem51, Rhbdf2, Rbl1, Lilrb4b, Vsig4, Rhob,
Gm15375, Tet2, Ctla2b, Clec4a3, Dhrs7, Gvin-ps4, Krt4, Intu, Uba7, Bin3, Pcp4l1, Sybu, Ifi27l2a, Icosl, Faxdc2, Cd300c2, Cyp26a1, Metrn, Pilrb1, Cd14, Adgb, Rsph4a, Pak1, Rela, Agt,
Il1rn, C3, Zfp385a, Prepl, Prlr, Nlrc5, Acsm2, Mlkl, Flvcr2, Cyp3a41a, Cd83, Chaf1b, Amer2, Sp140, Crip2, Slc4a4, Sh3bp5, Adamts7, Samd4, Pkhd1, Irak3, Pgpep1, Ifit3, Bbs12, Plac8,
Slc34a2, Agap2, Gbp9, Il17ra, Hycc1, Sult5a1, AB124611, Gng12, Ly75, Nod1, Ly6e, Gdf15, Asah1, Gm4841, C1qc, Jund, Slc17a1, Asb2, Erp27, Aif1, Abcd2, Hbb-bs, Ctsc, Coro1a, Cdkn2c,
Isyna1, Prtn3, Slc3a1, Dsc2, Nedd9, Gbp8, Clec7a, Fcgr3, Itih4, Caskin2, Gm43802, Klf6, Cyp2b9, H2-Q4, Rnf186, Ccdc152, Cd5l, Ifi27l2b, Steap3, Ms4a6c, Cables1, Sco2, Tuba8, Naip6, Nckap1l,
Tnfaip8l3, H2ac13, Ikbke, Mcm6, FUT10, Hexb, Mcm5, BC089597, Fst, Egflam, Phldb1, Cys1, Kctd12, Gvin3, Ehd4, Thbs1, Pik3cd, Triobp, Ca2, Ptgds, Myof, Eci3, Tmem53, Plek, Rtn4,
Gpr65, Alpk1, Slc40a1, Gm5150, Mefv, Gbp3, RP24-176A1.3, S1pr5, Irf7, Gbp2b, Tmem200b, Tmem9, Dsg1c, Il18bp, Ctss, Slc22a27, Tent5a, Afm, Fyb1, Afp, Ncapg2, Zbp1, Cd53, Adgre4

Down-regulated or lower (250):
1810055G02Rik, Abcb10, Abcd3, Abcg2, Abhd13, Acacb, Acad12, Acmsd, Aco2, Acox1, Acsl1, Acss2, Adh6-ps1, Adora1, Agpat2, Ahcyl2, Alas2, Aldh1b1, Alpl, Ankrd33b, Aox1, Aox3, Ap3m1, Apoa1, Apoa5,
Arl4d, Arl6ip1, Arl8b, Atad3a, Atg16l2, Atosa, Atp9a, Bbs10, BC021767, Bdh2, Bik, C1qtnf3, C2cd4d, C6, C9, Ca3, Capn8, Carmil1, Ccnf, Cdcp1, Ces1e, Ces2a, Ces2c, Ces3a, Ces3b,
Chpt1, Chrna2, Cib3, Cln8, Clpb, Clstn3, Col27a1, Col5a3, Cphx1, Cps1, Creb3l3, Creld1, Scp2, Ctps1, Cyb5r3, Cyp1a2, Cyp2c29, Cyp2c53-ps, Cyp2c67, Cyp2d10, Cyp2d37-ps, Cyp2d40, Cyp2d41-ps, Cyp2d9, Cyp2e1,
Cyp2f2, Cyp3a25, Cyp3a59, Cyp4a12a, Cyp4a12b, Cyp4f15, Cyp8b1, Dmac2, Dpy19l1, Echdc2, Ecsit, Egfr, Eif4ebp3, Elovl2, Elovl3, Epg5, Epha2, Ephx1, Exosc5, Fabp2, Fads2, Fam47e, Fastkd1, Fbxw9, Fdxr,
Fitm2, G0s2, Gapdhrt, Gask1a, Gde1, Gm13244, Gm4956, Gm6430, Gm7803, Gm8566, Gpam, Gpat4, Grhpr, Gsta2, Gsta3, Gstm1, Gstm3, Gstm4, Gtf2e1, Gtpbp4-ps1, Gulo, H1f2, Hacd3, Hcrtr2, Hectd2,
Hip1r, Hsd17b6, Hsd3b3, Hsd3b5, Hsd3b9, Hsp90aa1, Hspb6, Il1rap, Inhbe, Klhl42, Lamb3, Ldhd, Lhx6, Lmnb2, Mettl16, Mfsd8, Mief2, Mpdu1, Mpzl3, Mrip-ps, Mtfp1, Mup-ps19, Mup-ps20, Mup-ps21, Mup-ps8,
Mup11, Mup12, Mup14, Mup20, Mup21, Mup3, Mup4, Mup6, Mup7, Mup8, Mycl, Myo1e, Nat8, Nat8f5, Ndufb5, Ndufs7, Neu2, Nolc1, Nox4, Nrbp2, Odad3, Omd, Oxa1l, Pemt, Pfkfb1,
Pitx3, Pla2g6, Plcb1, Plekha1, Plekhb1, Plin5, Polr1a, Ppp1r3b, Prmt5, Prrg2, Psmg3, Ptgfrn, Pycr3, Rad9b, Rassf3, Rd3, Rfesd, Rmdn2, Rnf103, Rprd1a, Sar1b, Selenbp2, Serpine2, Sfxn5, Shld2,
Slc12a2, Slc16a10, Slc17a3, Slc17a8, Slc25a34, Slc25a44, Slc35e2, Slc35e3, Slc6a12, Slco1a1, Slco1a8, Smpd2, Snx19, Spc24, Stbd1, Sucnr1, Sugct, Tdo2, Tedc2, Tgfa, Thrsp, Tm7sf2, Tmem120a, Tmem120b, Tmem125,
Tmem147, Tmx4, Tnfaip8l1, Tor1b, Tppp, Tpst1, Treh, Trhde, Tsc22d1, Tstd1, Txlng, Ubiad1, Uck2, Ugdh, Ugt1a6a, Ugt2b1, Ugt2b34, Ugt2b5, Uqcc1, Blm, Zfp141, Zfp691, Zfp982, Zkscan3, Zw10

Gene set: Modes Revealed Cohesin Removal GSE93431 1
Study: GSE93431
